Set: BRD-K23931216_-666_VCAP_24.0_h_10.0_um
Species: Homo sapiens
Database: Harmonizome dataset LINCS L1000 CMAP Signatures of Differentially Expressed Genes for Small Molecules
Set type: small molecule perturbation
Association: gene-small molecule associations by differential expression of gene following small molecule perturbation
Measurement: gene expression by L1000 assay

Increased expression (9):
- RHOB (ras homolog family member B)
- KRT18 (keratin 18)
- LIMCH1 (LIM and calponin homology domains 1)
- SGK1 (serum/glucocorticoid regulated kinase 1)
- ATP6V1D (ATPase H+ transporting V1 subunit D)
- IGFBP3 (insulin like growth factor binding protein 3)
- CHI3L1 (chitinase 3 like 1)
- GLRX (glutaredoxin)
- ANKRD10 (ankyrin repeat domain 10)

Decreased expression (4):
1060P11.3, NPY1R, PRR7, UGDH
